Organism: Homo sapiens
Source: Enrichr library LINCS L1000 CRISPR KO Consensus Sigs
Set type: genes differentially expressed after knockdown, knockout, mutation or overexpression of the named gene
Resource: https://maayanlab.cloud/sigcom-lincs/#/Download

Up-regulated or higher (244):
AADAC, ABCA8, ACKR1, ACTG2, ADAMDEC1, ADAMTS1, ADARB1, ADGRL4, AGR2, AGT, AMIGO2, ANPEP, APOD, APOLD1, AQP1, ARID4B, ASPH, ATP1A2, ATP2B1, AVL9, AXIN1, BCHE, C3, CANT1, CCDC47,
CCL19, CCL21, CD163, CD302, CD320, CD36, CD93, CD99, CDC20, CDH19, CDH2, CERK, CFD, CLU, CNN1, COL15A1, COL21A1, COL4A5, COL6A1, COL6A2, COL6A3, COMT, CPVL, CSF1R, CST3,
CTSK, DEFA5, DEFA6, DES, DHRS2, DMBT1, DMD, DPM3, DPYD, DROSHA, DST, EFHD2, EHBP1L1, EMID1, EOGT, EPS8, ERGIC2, F13A1, FABP4, FADS2, FAM114A1, FASN, FCER1G, FILIP1L, FLNC,
FRY, FYCO1, G6PD, GLB1L2, GNA12, GNAS, GNAZ, GOLGA8H, GREM1, GYPC, HLA-DPB1, HMBOX1, HMG20B, HMGCS1, HS2ST1, IGSF3, IL1R1, INPP5A, ITGAV, KANK1, KANK2, KAT2B, KBTBD2, KCND3, KCNMB1,
KCNN2, KIF2C, KYNU, LAMA4, LAMA5, LAMC1, LDOC1, LGALS1, LIMS1, LMO2, LMOD1, LPP, LSM5, LSS, MAGEA12, MAGEA3, MAGEA6, MCUB, MELK, MGP, MOK, MPDZ, MPRIP, MS4A4A, MS4A6A,
MYH11, NACC2, NCAM1, NES, NID1, NOTCH2, NOTCH2NLA, OBSL1, PACSIN2, PANK3, PCNT, PDGFC, PDGFD, PDLIM3, PDPK1, PDZRN3, PFN2, PIP4K2A, PITPNC1, PKD1, PLA2G2A, PLCB1, PLN, PLOD2, PLTP,
PLXNA1, PLXNB2, PLXNC1, PMEL, PMP22, PON2, PPP1R3C, PPP2R3A, PRAME, PRC1, PRKAR1A, PTTG1, PURA, QKI, QPCT, RAD23B, RAMP1, RASSF2, REG1A, REG1B, REG3A, RNASE1, RNH1, ROBO1, RTL8A,
RUNX3, S100B, SAMD4A, SDC3, SEMA3C, SEMA4C, SEMA5A, SERPINA3, SERPINE2, SERPINF1, SERPING1, SFRP1, SH2B3, SIDT2, SLC20A1, SLC24A3, SLC30A1, SLC43A3, SLC6A8, SMC1A, SMTN, SORBS1, SPARCL1, SPEN, SPON2,
SPRY1, SPRY4, SRGN, SRPX, ST3GAL5, STK10, STUB1, SVIL, SYNGR2, SYNM, TACC3, TBC1D16, TBL1X, TCTA, TFPI, TGFB1I1, TGFBI, TGFBR3, TGM2, TIMP1, TIMP3, TMEM158, TMEM255A, TMX4, TNC,
TRIM9, TRPS1, TSPAN13, TSPAN4, TSPAN7, TUBG1, TXNDC9, TYROBP, USP7, WWTR1, XPNPEP1, XYLT1, ZBTB35, ZCCHC24, ZEB1, ZFAND6, ZFPM2, ZMIZ1, ZW10

Down-regulated or lower (245):
ABHD17B, ABLIM1, ACOT13, ADD3, ADM, ADPRM, AGTPBP1, AGTR1, AK4, AKIRIN1, ALDH3A2, ALDH5A1, ALOX5, ALOX5AP, ANOS1, ANXA11, ANXA3, AOPEP, APOBEC3A, AQP3, AREG, ASS1, ATF3, ATXN3, AZIN1,
AZU1, BBOX1, BCCIP, BMP2, BPI, CA2, CALB1, CALCA, CAPRIN1, CASP10, CCK, CCN2, CCNB1IP1, CD52, CDA, CDC37L1, CEACAM1, CEACAM8, CEMIP, CES2, CHEK1, CHMP1B, CHP1, CHST15, CITED2,
CLC, CLDN10, CLDND1, CNN2, COL4A3, COL8A1, CRABP1, CRABP2, CRCT1, CRK, CTNNAL1, CTSV, CTSZ, CXADR, CYP1A1, CYP1B1, CYP4F3, DEFA4, DEFB1, DIPK1A, DMTF1, DNAJA1, DNAJA2, DNTT, DSP,
DTX4, DYRK3, EDN1, EGR2, EHF, EIF2AK2, EIF3H, ELF3, ENC1, EPCAM, EPS8L2, ERAP2, EREG, ESRP1, ETS2, EXOC5, F2RL1, FBP1, FGFR3, FKBP14, FOLR1, GABRP, GATC, GCH1, GLG1,
GLUL, GOT1, GPX1, GTPBP8, HBEGF, HNRNPA0, HSPH1, IER3IP1, IFI44, IFI44L, IFIT1, IFIT3, IFITM1, IGLL1, IL10RB, IL1RN, INHBA, IPO7, ISG15, ISG20, ITGBL1, IVNS1ABP, KCNJ15, KLF5, KLF6,
KLK10, KLK11, KLK6, KRT13, KRT14, KRT15, KRT16, KRT17, KRT5, KRT6A, LIAS, LIG4, LTF, LY6H, MAL, MCL1, MME, MMP12, MRPL44, MX1, MYOF, MZB1, NCBP2, NDRG1, NEFM,
NFATC3, NIP7, NKX2-1, NMRK1, NPR3, NRG1, NT5C2, NTRK2, NUDT21, OPHN1, P3H2, PAK1, PAWR, PBX3, PCYOX1, PGD, PGGHG, PI3, PKP1, PLAAT4, PLAC8, PMAIP1, PNMA2, PPA1, PPBP,
PPID, PPP1R15A, PRSS12, PRTN3, PTHLH, PTPRN2, PUF60, RAB11FIP1, RAB14, RAB40B, RCBTB2, RETREG1, RGCC, RIDA, RMND1, RNF141, RPL14, RSAD2, S100A12, S100A2, S100A7, S100A8, S100P, SAMD9, SCAMP1,
SCEL, SCGB1D2, SCGB2A1, SCNN1A, SDC1, SERPINB1, SERPINB5, SERPINB9, SH3YL1, SIRT3, SLC2A3, SLPI, SMCO4, SMIM8, SNAP25, SORBS2, SPIN1, SPINT2, SPRR3, ST6GALNAC2, STX3, TACSTD2, TAF9B, TALDO1, TCTN2,
THY1, TMEFF1, TMOD3, TNFSF10, TOX, TRIM16, TRIM22, TSPAN1, TSPAN8, TUBB2A, USP25, VNN1, VSNL1, WEE1, YIPF5, YWHAE, YWHAQ, ZBED2, ZNF165, ZNF195

Gene list: AIP
